LASP1NB
Homo sapiens, CM4AI KOLF21J CRISPRi Gene Perturbation Atlas, Harmonizome

Up-regulated genes (202):
MCHR1, AVPR1B, TAL2, SPATA46, OR52A5, INCA1, OR12D2, CENPQ, CD19, PPARGC1A, TARM1, TRIM60, GPR33, CD79A, MARCHF7, SRMS, GBP6, IDH3A, NNMT, FAM240A, ASB11, SLC13A2, SPMIP10, C17orf113, PRTN3,
RBM24, TUBA3D, SI, FRG2C, ELOVL3, CGB7, NHERF4, PTGDR2, IL12B, SPI1, STK10, CCNB3, ASZ1, DPP6, ARFGEF2, NPPA, ZGPAT, ADAM20, ALDH3B2, ZNF324B, SLC25A52, APOBEC4, ZNF320, SLC12A6, CCDC166,
DSPP, NTSR1, GSTA1, PTP4A1, COX8C, DUSP26, CFAP20, SLITRK1, CNTNAP1, ITPR1, NDRG1, PRR35, DNAI1, NRP2, SIGLECL1, DCST2, OR8D4, SLC25A29, TMPRSS6, PLA2G4E, UNC45B, PRR20G, FNDC7, GPHRB, GNGT2,
VWA7, CDKN2A, PRPH2, DUOX1, SSTR3, EFCAB12, CDX1, ROPN1L, PF4V1, SPDYE2B, SERPINC1, VAV1, APOL6, CCR6, GSTA2, GFI1B, EFCAB3, SPATA9, GJA3, PLA2G2C, SLC2A7, FGF10, LHPP, MDFIC2, ST6GALNAC1,
NOTUM, PLA2R1, NTAN1, TACR2, SPATA32, TMCO2, ELOA2, POU4F3, LOC124905976, CHTF8, SUDS3, NUGGC, EVPLL, VTN, ARPC4, SPACDR, BSND, SOX30, RAD21L1, ABCC12, ASB5, HNF1B, DOC2B, OR2A2, PIP4K2B,
CRTC3, CER1, DHH, P2RX2, FNDC1, CPNE6, DLX5, PCDH12, CHRFAM7A, CORO6, DPEP2, BTBD19, SLC22A10, HIGD2A, SLC35G5, LTF, SIX3, MCIDAS, ADGRA1, GNG5B, DPP7, SMIM45, PEX6, MMP12, CFB,
CRYGB, NRROS, GUCY1A1, SKA2, FAM53A, SAMD7, DCAF12L2, OXGR1, CD80, PKDREJ, PMFBP1, PTPRD, KASH5, LANCL3, ZAN, MSLN, NPY2R, RNF225, CIRSR, ARMH2, PTGIR, SAG, TLR7, MINAR2, F2,
GALNTL5, COPA, CAPS2, SEC24C, RNF17, CCL15, CARTPT, ERICH4, FCMR, GDF9, GP1BB, ZBED6, ZNF687, OXT, CCDC17, TPPP3, MYOZ2, BHLHA15, CKLF, LRRC39, FBXO39, LYZL4, GALR2, RHOT1, UROD,
CNTN6, CBFB
